# OGT (DataSet_03_453)

Organism: Homo sapiens
Source: KnockTF
Method: differential expression after knockdown or knockout of a transcription factor or cofactor; direction is not given

Most changed genes, in the source's order (500):
PSG1, NAT8B, MIR760, TFPI2, DLK1, NKAIN1, LRRC26, INHBC, CX3CL1, SNORA36B, AMPH, MUCL1, HBA2, ASPA, PSG11, PLAC4, KIAA0040, SNORA28, MIR1180, ROCK1P1, WDR87, SPIB, HHIP, PAPPA2, SNORA74B,
TNFSF13B, CEACAM21, SVEP1, ADAM12, NLRP3, LYPD1, CX3CR1, EFCAB9, SVOP, C20orf202, HTRA1, PSG3, IL2RG, CELA2B, SYT11, ZDHHC19, F13A1, SCGN, RSPH10B2, NCF1C, PCDH11X, CRTAM, B3GAT1, NTN4, SPESP1,
GABARAPL3, RRN3P2, NECAB2, GGT6, DEFB124, TUBB1, KLK11, TTTY10, STK33, LPO, ACE, PAPPA, PSG2, ZSCAN10, REM1, RASD2, CD19, FCGR1A, ADIPOQ, MUC20, SLC10A4, MTTP, LRRC14B, POM121L2, P2RY4,
NOX1, CYP11B2, LINGO2, OR1L8, TSGA10IP, KRTAP5-9, FOLR2, CHRDL2, MMRN2, IFIT2, ADRB1, C1QTNF9B, GPC5, RPL10L, ACTC1, SLCO3A1, NPW, STX1B, RAX, DOK5, MIR519E, CRYBB3, MB, MIR659, VIT,
INSM1, HPGD, EPHA8, TRPM1, OR1F2P, CMTM2, SLC25A41, PRMT8, DDX25, TACR2, PRR5-ARHGAP8, RAB3C, TAS2R19, ZNF683, GBP7, FNDC7, CFHR4, CNTN2, LRRTM4, GYPC, TM4SF20, SOX14, HPSE, NAP1L5, MYOZ3,
SLC22A16, GCK, IGFBP3, ABCA13, DPY19L2P2, TBXAS1, FAM131B, GLOD5, CLDN2, TRIM55, ADCY8, ADAMTSL1, SLC22A10, C11orf87, OR8G1, GSG1, SNORA70G, NTS, NR1H4, EID3, MIR3613, RNASE10, CHRFAM7A, THBS1, FSIP1,
KRTAP17-1, TTR, ZBTB7C, PSG5, PSG6, DPRX, CYP26A1, PRAMEF1, SLC16A14, OR2H2, PACSIN1, DYNC1I1, MAGEB6, DLGAP2, NRG1, ZHX2, WT1, SNORA19, HOXC5, SNORD8, RDH12, TUBA8, IFIT1, LENEP, NT5C1B,
CAPN13, C3orf70, SULT1B1, PLAC8L1, LYPLA2P1, VDR, PDE6G, PSG9, CYP39A1, ZIC3, KCNH3, CLCNKB, PAX7, PTGER3, ST6GALNAC3, DPYD, LY9, FMO1, TDRD5, CHIT1, SNTG2, POMC, MAL, SNORD11, SP140,
B3GNT7, GRIP2, CPNE4, CLDN18, PRKG2, ADH4, UGT3A2, MIR3936, HS3ST5, FAM20C, AEBP1, SLC26A3, RNF148, MIR593, WEE2, SYN1, PAGE4, FAM133A, MID2, ZNF705G, NAT2, CTHRC1, FOXD4L4, MIR3153, ORM1,
PTGS1, ART1, OR10A3, IGSF22, FXYD6, LDB3, PRB2, MKRN9P, DCN, POSTN, DLEU7, NALCN, CMA1, GNG2, C14orf39, RGS6, VRTN, TYRO3P, BNC1, HBM, MIR3178, MPV17L, SNORD111B, SNORD111, TBC1D3,
NACA2, CACNG1, MYADML2, ANKRD29, SNORA71A, SNORA71D, EDN3, RDH8, CIB3, MIR3188, IGFL3, NEFH, AIRE, FRMD5, CCL5, SCG3, NOL4, KCNJ10, SPTBN4, TRIM43B, HES7, SLC67A1-AS, DAB1, OLFML3, MAPK10,
SPATA31J1, GPR143, EYA1, A2M, MSLNL, GFAP, TMEM220, SCARNA4, SNORA16B, MIR135A1, POPDC2, JAKMIP1, NMU, DRD1, HLA-DRB6, PNLDC1, DGKB, AGR2, MIR23B, SNORD36C, TAS2R31, TCL1B, ADAD2, KRT16P3, NOG,
RASAL3, NLRP13, TRIM69, CD164L2, ANGPTL3, SNORA7B, PLEKHG4B, PSORS1C2, RFX6, SCARNA23, CA8, ZDHHC22, CTRL, RGS7, SLC6A20, EGF, CPNE6, ARL4A, FAM156B, SNORD6, OR8G5, MAP1LC3B2, UTS2R, SIRPB1, NCAN,
KCND1, PKP1, RNF17, CEACAM22P, SLC28A1, ZDHHC1, NES, TMEM278, MYOM3, CD52, ARTN, PDE4B, PALMD, SPAG17, POU5F1P4, HAPLN2, SLAMF9, FCER1G, GPA33, PM20D1, MIXL1, OTOF, CYP1B1, KCNG3, EN1,
INHBB, DNAH7, C2orf66, DIRC3, CAV3, DCLK3, FBXO40, SPSB4, SLC7A14, DGKG, OSTN, RHOH, KDR, GNRHR, MMRN1, COL25A1, ANKRD34B, HAPLN1, CSF2, PPP2R2B, JAKMIP2, HLA-DQA1, PI16, KIF6, IL22RA2,
MIR3939, ZNF890P, SNORD93, PDE1C, STEAP1, GNGT1, COL1A2, PTPRZ1, GRM8, SVOPL, OR2F1, NLGN4X, ALAS2, SPIN2A, BEX1, SNORA69, RHOXF2B, APLN, CCDC160, XKR6, PEBP4, SCARA5, NKX6-3, SLC10A5, SLC26A7,
CDH17, GSDMC, ZFAT-AS1, COL15A1, SLC46A2, MIR126, LCN6, HBE1, DKK3, CALCB, ABCC8, MRGPRX3, RAPSN, MS4A10, LRRN4CL, CTSW, OMP, CASP1, AKR1C2, ST8SIA6, PLA2G12B, LGI1, CD163, C3AR1, POU5F1P3,
FAIM2, GPD1, KRT78, SP7, CPB2, GALC, SNORA11B, BDKRB1, TMEM202, HCN4, NMB, ARRDC4, PTX4, MIR3177, C16orf89, GRIN2A, SNORA30, CAPNS2, MT4, CHST5, VAT1L, FOXF1, PRDM7, TNS4, KCNH4,
CD300A, USH1G, PRND, BANF2, DEFB116, PPAN-P2RY11, ELAVL3, NANOS3, ZNF540, LYPD4, IGFL1, KLK12, BIRC8, MIR1323, MIR520D, MIR517C, MIR527, COX6B2, SBK2, IGLL1, BCRP3, SLC5A4, SYN3, ELFN2, POLR2F,
IL17REL, MRAP, RSPH1, ESRRB, RGS17, SLC15A2, ZNF132, FOXP3, FREM1, CGB2, ELMOD1, SCIN, MLANA, SNORA75, CIMIP2A, TMEM132E, STARD6, ANKRD23, EFCAB10, PSG4, INPP1, TXK, SNORD30, KCNMA1, CLEC9A
